Organism: Mus musculus
Source: Enrichr library SysMyo Muscle Gene Sets
Set type: genes differentially expressed in disease samples or models against controls
Resource: http://sys-myo.rhcloud.com/

Up-regulated or higher (191):
Mss51, Hspb7, Mybpc2, Gyg1, Pink1, Osbpl9, F2, Hephl1, Actl9, Fgf13, Ubr3, Dnaja4, Dtd1, Ptpn3, Klk1b26, Ighm, Mb, Syngr1, Aopep, Tnnt1, Ano10, Eva1b, Uckl1, Ank, Pgm5,
Mxi1, Mfap5, Ubxn6, Mcts1, Stom, Ccdc80, Gramd1b, Mustn1, Card19, Gm17455, S100a1, Ecm1, Emc9, Lpin1, Tspan32, Ckmt2, Sprr1a, Mfge8, Ccdc181, Decr2, Tlr2, Nol3, Igfbp4, S100a13, Xpa,
Tnni3, Sh3bgr, Pgam2, Rbl2, Wdr7, Serpinb6a, Cfap68, Slc16a2, Aldh3b3, Cyb5r3, Tcp11x2, Tspo, Ndrg2, Cox8b, Anxa8, Atp6v0e2, Rilpl1, Prr32, Dhrs7c, H2bc4, 1110046J04Rik, Spop, Speer3, Asl, Tpm3,
Tspan13, Sod3, Pgap4, Tcta, Rab11fip5, Myoz2, Mylk3, Myl2, Bgn, Pi16, Mamdc2, Smpx, Lrrk2, Cox6a2, Myot, Fn1, Ccdc107, Tac4, Tceal1, Tmem205, Gba1, Stard10, Tgfbr2, Sh3d19, Ntn5,
Tyk2, Casq1, Pla2g7, Postn, Pkd2, Fbxo32, AI413582, Tgm2, Mybpc1, Fbxo6, Slc17a5, Fgfrl1, Chd9, Bbs2, Tcap, Fxyd6, Dcaf5, Clip4, Tmem53, Antkmt, Lamtor5, Tnfrsf19, Grhpr, Tpd52l1, Ikbke,
Golga4, Dync1li2, Itm2a, Ak8, Ppp2r3a, Uqcc3, Cdc42bpg, Gdf5, Ephb6, Sbds, Pmm1, Hexa, Cox7a1, Mef2c, Olfml3, Cd24a, Tcea3, Pltp, Gpr153, Aldh3b1, Socs3, Adprhl1, Atp6v1e1, Cd9, Ahnak,
Hjv, Magea9, Golgb1, Dram2, Prkag3, Scara3, Fst, Flot1, Ccser2, Rmdn1, Serpinb9, Tbx15, 2200002D01Rik, Clk1, Adamts16, Pcbd1, Cmbl, Syf2, Fyco1, Igfbp7, Slc38a6, Atosa, Fig4, Fez1, Thbs2,
Ctsd, Tceal7, Tspan17, Spink4, Rftn1, Mxd1, Etfrf1, Hsd3b7, Glmp, Cacnb3, Fzd1, As3mt, Hsd11b1, Vamp5, Gpr20, Cd47

Set: MGS1085 Murine C2C12 myotube 96h diff v 48h diff GSE16992
Study: GSE16992
